Gene set: Thymol_CHP-212
Species: Homo sapiens
Database: Harmonizome dataset Tahoe Therapeutics Tahoe 100M Perturbation Atlas
Description: Thymol perturbation in CHP-212 cell line (Tahoe Therapeutics)
Set type: drug perturbation
Association: gene-drug perturbation associations by differential expression of gene following drug perturbation
Measurement: gene expression by RNA-seq

Increased expression (100):
- NALF1 (NALCN channel auxiliary factor 1)
- LSAMP (limbic system associated membrane protein)
- NRG1 (neuregulin 1)
- ATXN1 (ataxin 1)
- GBE1 (1,4-alpha-glucan branching enzyme 1)
- MEF2A (myocyte enhancer factor 2A)
- LINGO2 (leucine rich repeat and Ig domain containing 2)
- HSP90AA1 (heat shock protein 90 alpha family class A member 1)
- SMYD3 (SET and MYND domain containing 3)
- PTPRM (protein tyrosine phosphatase receptor type M)
- VCL (vinculin)
- IMMP2L (inner mitochondrial membrane peptidase subunit 2)
- NREP (neuronal regeneration related protein)
- LRFN5 (leucine rich repeat and fibronectin type III domain containing 5)
- DTNA (dystrobrevin alpha)
- HMGA2 (high mobility group AT-hook 2)
- PTPRD (protein tyrosine phosphatase receptor type D)
- FMN1 (formin 1)
- LIMCH1 (LIM and calponin homology domains 1)
- GAPDH (glyceraldehyde-3-phosphate dehydrogenase)
- HSP90B1 (heat shock protein 90 beta family member 1)
- TEAD1 (TEA domain transcription factor 1)
- PLAT (plasminogen activator, tissue type)
- CUX1 (cut like homeobox 1)
- PRKCA (protein kinase C alpha)
- IGFBP3 (insulin like growth factor binding protein 3)
- CDH10 (cadherin 10)
- MTHFD1L (methylenetetrahydrofolate dehydrogenase (NADP+ dependent) 1 like)
- FNDC3B (fibronectin type III domain containing 3B)
- CPED1 (cadherin like and PC-esterase domain containing 1)
- RPL35A (ribosomal protein L35a)
- PACS1 (phosphofurin acidic cluster sorting protein 1)
- NPAS2 (neuronal PAS domain protein 2)
- NDRG1 (N-myc downstream regulated 1)
- RAD51B (RAD51 paralog B)
- TANC2 (tetratricopeptide repeat, ankyrin repeat and coiled-coil containing 2)
- PCDH9 (protocadherin 9)
- ST6GALNAC3 (ST6 N-acetylgalactosaminide alpha-2,6-sialyltransferase 3)
- P4HA1 (prolyl 4-hydroxylase subunit alpha 1)
- PCBP2 (poly(rC) binding protein 2)
- UNC5B (unc-5 netrin receptor B)
- CRH (corticotropin releasing hormone)
- COL4A5 (collagen type IV alpha 5 chain)
- UBR5 (ubiquitin protein ligase E3 component n-recognin 5)
- RPL5 (ribosomal protein L5)
- DCAF7 (DDB1 and CUL4 associated factor 7)
- TIMP3 (TIMP metallopeptidase inhibitor 3)
- RBMS3 (RNA binding motif single stranded interacting protein 3)
- TCF12 (transcription factor 12)
- PLPP1 (phospholipid phosphatase 1)
- GATA3 (GATA binding protein 3)
- GSE1 (Gse1 coiled-coil protein)
- SLIT2 (slit guidance ligand 2)
- CEMIP (cell migration inducing hyaluronidase 1)
- ERRFI1 (ERBB receptor feedback inhibitor 1)
- FN1 (fibronectin 1)
- RPS3 (ribosomal protein S3)
- PDS5A (PDS5 cohesin associated factor A)
- TBX2 (T-box transcription factor 2)
- KLHL13 (kelch like family member 13)
- PITPNC1 (phosphatidylinositol transfer protein cytoplasmic 1)
- TET1 (tet methylcytosine dioxygenase 1)
- TOP2A (DNA topoisomerase II alpha)
- ZSWIM6 (zinc finger SWIM-type containing 6)
- PDE4D (phosphodiesterase 4D)
- RPS12 (ribosomal protein S12)
- BPTF (bromodomain PHD finger transcription factor)
- RBPJ (recombination signal binding protein for immunoglobulin kappa J region)
- DPH6 (diphthamine biosynthesis 6)
- RPS8 (ribosomal protein S8)
- TAOK3 (TAO kinase 3)
- NCAM2 (neural cell adhesion molecule 2)
- RPS17 (ribosomal protein S17)
- AKAP12 (A-kinase anchoring protein 12)
- ASCC3 (activating signal cointegrator 1 complex subunit 3)
- NFAT5 (nuclear factor of activated T cells 5)
- ADGRB3 (adhesion G protein-coupled receptor B3)
- BBX (BBX high mobility group box domain containing)
- RPLP0 (ribosomal protein lateral stalk subunit P0)
- BCAS3 (BCAS3 microtubule associated cell migration factor)
- TRIO (trio Rho guanine nucleotide exchange factor)
- MAP3K1 (mitogen-activated protein kinase kinase kinase 1)
- CEP95 (centrosomal protein 95)
- NUFIP2 (nuclear FMR1 interacting protein 2)
- SDK1 (sidekick cell adhesion molecule 1)
- SLC2A3 (solute carrier family 2 member 3)
- BMPR2 (bone morphogenetic protein receptor type 2)
- NPAS3 (neuronal PAS domain protein 3)
- CEP112 (centrosomal protein 112)
- RPLP1 (ribosomal protein lateral stalk subunit P1)
- MAGI2 (membrane associated guanylate kinase, WW and PDZ domain containing 2)
- MBNL1 (muscleblind like splicing regulator 1)
- MGAT5 (alpha-1,6-mannosylglycoprotein 6-beta-N-acetylglucosaminyltransferase)
- THSD7A (thrombospondin type 1 domain containing 7A)
- ENO1 (enolase 1)
- ITGA1 (integrin subunit alpha 1)
- CAMK1D (calcium/calmodulin dependent protein kinase ID)
- FAM13A (family with sequence similarity 13 member A)
- GPC5 (glypican 5)
- ARID2 (AT-rich interaction domain 2)

Decreased expression (100):
- PTMA (prothymosin alpha)
- TLE4 (TLE family member 4, transcriptional corepressor)
- LPIN1 (lipin 1)
- TENT5A (terminal nucleotidyltransferase 5A)
- NPM1 (nucleophosmin 1)
- COL1A1 (collagen type I alpha 1 chain)
- RIGI (RNA sensor RIG-I)
- CANX (calnexin)
- CLTC (clathrin heavy chain)
- IGF2 (insulin like growth factor 2)
- LMNA (lamin A/C)
- HNRNPU (heterogeneous nuclear ribonucleoprotein U)
- KDM3A (lysine demethylase 3A)
- KMT2C (lysine methyltransferase 2C)
- DSCAM (DS cell adhesion molecule)
- PRRC2C (proline rich coiled-coil 2C)
- GOLGA4 (golgin A4)
- IARS1 (isoleucyl-tRNA synthetase 1)
- DDX5 (DEAD-box helicase 5)
- ITPRID2 (ITPR interacting domain containing 2)
- HSPA5 (heat shock protein family A (Hsp70) member 5)
- ITGB1 (integrin subunit beta 1)
- TNRC6B (trinucleotide repeat containing adaptor 6B)
- HNRNPA2B1 (heterogeneous nuclear ribonucleoprotein A2/B1)
- SCN9A (sodium voltage-gated channel alpha subunit 9)
- HNRNPC (heterogeneous nuclear ribonucleoprotein C)
- OXSR1 (oxidative stress responsive kinase 1)
- MMAB (metabolism of cobalamin associated B)
- MYH9 (myosin heavy chain 9)
- NPEPPS (aminopeptidase puromycin sensitive)
- WDR43 (WD repeat domain 43)
- SP100 (SP100 nuclear body protein)
- SF3B3 (splicing factor 3b subunit 3)
- TMSB10 (thymosin beta 10)
- ZFC3H1 (zinc finger C3H1-type containing)
- TAF1D (TATA-box binding protein associated factor, RNA polymerase I subunit D)
- CD46 (CD46 molecule)
- NUP160 (nucleoporin 160)
- HAND2 (heart and neural crest derivatives expressed 2)
- SRRM2 (serine/arginine repetitive matrix 2)
- PSME4 (proteasome activator subunit 4)
- ARF1 (ARF GTPase 1)
- TLN1 (talin 1)
- EPRS1 (glutamyl-prolyl-tRNA synthetase 1)
- XPO1 (exportin 1)
- HERC1 (HECT and RLD domain containing E3 ubiquitin protein ligase family member 1)
- AKT3 (AKT serine/threonine kinase 3)
- ROCK1 (Rho associated coiled-coil containing protein kinase 1)
- HMGB2 (high mobility group box 2)
- AP3B1 (adaptor related protein complex 3 subunit beta 1)
- MDM2 (MDM2 proto-oncogene)
- FBXW7 (F-box and WD repeat domain containing 7)
- DDX17 (DEAD-box helicase 17)
- APP (amyloid beta precursor protein)
- RBM39 (RNA binding motif protein 39)
- FCHSD2 (FCH and double SH3 domains 2)
- DUSP10 (dual specificity phosphatase 10)
- AHNAK (AHNAK nucleoprotein)
- PJA2 (praja ring finger ubiquitin ligase 2)
- CCDC47 (coiled-coil domain containing 47)
- TMF1 (TATA element modulatory factor 1)
- PSD3 (pleckstrin and Sec7 domain containing 3)
- DHX9 (DExH-box helicase 9)
- EIF4A2 (eukaryotic translation initiation factor 4A2)
- TARS1 (threonyl-tRNA synthetase 1)
- SYT1 (synaptotagmin 1)
- MON2 (MON2 regulator of endosome-to-Golgi trafficking)
- ELF2 (E74 like ETS transcription factor 2)
- CACNA2D1 (calcium voltage-gated channel auxiliary subunit alpha2delta 1)
- THBS1 (thrombospondin 1)
- HNRNPH1 (heterogeneous nuclear ribonucleoprotein H1)
- FTO (FTO alpha-ketoglutarate dependent dioxygenase)
- GATAD2B (GATA zinc finger domain containing 2B)
- SNX14 (sorting nexin 14)
- LTN1 (listerin E3 ubiquitin protein ligase 1)
- ACIN1 (apoptotic chromatin condensation inducer 1)
- KMT2E (lysine methyltransferase 2E (inactive))
- RPL38 (ribosomal protein L38)
- SREK1 (splicing regulatory glutamic acid and lysine rich protein 1)
- SNRNP200 (small nuclear ribonucleoprotein U5 subunit 200)
- YME1L1 (YME1 like 1 ATPase)
- PPP1R15B (protein phosphatase 1 regulatory subunit 15B)
- PDIA3 (protein disulfide isomerase family A member 3)
- HDLBP (high density lipoprotein binding protein)
- AUTS2 (activator of transcription and developmental regulator AUTS2)
- KLF7 (KLF transcription factor 7)
- RB1CC1 (RB1 inducible coiled-coil 1)
- SCARB2 (scavenger receptor class B member 2)
- UBA2 (ubiquitin like modifier activating enzyme 2)
- EPHA7 (EPH receptor A7)
- MARCHF6 (membrane associated ring-CH-type finger 6)
- SRSF1 (serine and arginine rich splicing factor 1)
- RAB21 (RAB21, member RAS oncogene family)
- NIPBL (NIPBL cohesin loading factor)
- RPL6 (ribosomal protein L6)
- LMAN1 (lectin, mannose binding 1)
- NFX1 (nuclear transcription factor, X-box binding 1)
- AUH (AU RNA binding methylglutaconyl-CoA hydratase)
- GRB2 (growth factor receptor bound protein 2)
- MAP1B (microtubule associated protein 1B)
